Gene list: L-Eflornithine (monohydrochloride)_H4
Species: Homo sapiens
Database: Harmonizome dataset Tahoe Therapeutics Tahoe 100M Perturbation Atlas
Description: L-Eflornithine (monohydrochloride) perturbation in H4 cell line (Tahoe Therapeutics)
Set type: drug perturbation
Association: gene-drug perturbation associations by differential expression of gene following drug perturbation
Measurement: gene expression by RNA-seq

Increased expression (100):
COL6A3, HSP90B1, IGFBP3, FTL, AKAP12, VEGFA, INHBA, CANX, LDHA, GOLGB1, EGFR, CALR, CADM1, ZNF395, HSP90AB1, MKI67, SBF2, IGFBP5, TTC3, MT2A, FNIP1, CNOT2, PGK1, MYOF, SEC31A,
MT1X, LMAN1, CENPF, MSN, PPFIBP1, TUBB, SPAG9, SERPINH1, FNDC3B, CALD1, MAP4K4, TPM4, MON2, TPX2, COPA, EGR1, PJA2, PPP1R15A, MORF4L2, ZNF451, GOLGA4, TOP2A, MACF1, CSDE1, RABGEF1,
VCL, ZNF146, TPI1, WDR45B, SLC3A2, MAP1B, NBEAL1, GARS1, CDK19, DSCAM, SRP54, HILPDA, ATM, LRRFIP1, SMC4, GFPT1, RARS1, EIF1, EEF1A1, HDLBP, FTH1, SFTPA2, RAB1A, NAV2, BOD1L1,
B2M, WASF2, TMEM39A, RPL3, TIMP3, VMP1, ACBD3, CTNND1, GCC2, GPR173, ARL6IP1, SCFD2, ZCCHC7, AP1G1, CUL4B, SMC5, ANLN, ERBIN, TMEM41B, ERRFI1, USP47, RAI1, RLIM, MDM2, MMP12

Decreased expression (100):
- GAPDH (glyceraldehyde-3-phosphate dehydrogenase)
- NALF1 (NALCN channel auxiliary factor 1)
- RPS27A (ribosomal protein S27a)
- GLIS3 (GLIS family zinc finger 3)
- NAMPT (nicotinamide phosphoribosyltransferase)
- AHNAK (AHNAK nucleoprotein)
- ANKRD11 (ankyrin repeat domain 11)
- ASPH (aspartate beta-hydroxylase)
- ITGA2 (integrin subunit alpha 2)
- UBC (ubiquitin C)
- TXNIP (thioredoxin interacting protein)
- DTNA (dystrobrevin alpha)
- PCBP2 (poly(rC) binding protein 2)
- TENM3 (teneurin transmembrane protein 3)
- SLC7A11 (solute carrier family 7 member 11)
- EEF2 (eukaryotic translation elongation factor 2)
- AUTS2 (activator of transcription and developmental regulator AUTS2)
- PTK2 (protein tyrosine kinase 2)
- PDE4D (phosphodiesterase 4D)
- HNRNPA2B1 (heterogeneous nuclear ribonucleoprotein A2/B1)
- JUN (Jun proto-oncogene, AP-1 transcription factor subunit)
- SDK1 (sidekick cell adhesion molecule 1)
- GSK3B (glycogen synthase kinase 3 beta)
- CXCL8 (C-X-C motif chemokine ligand 8)
- SIPA1L1 (signal induced proliferation associated 1 like 1)
- CD44 (CD44 molecule (IN blood group))
- HSP90AA1 (heat shock protein 90 alpha family class A member 1)
- LOC112694756 (uncharaterized LOC112694756)
- PRDX1 (peroxiredoxin 1)
- CALN1 (calneuron 1)
- PLEC (plectin)
- SFPQ (splicing factor proline and glutamine rich)
- RPL37A (ribosomal protein L37a)
- TMSB10 (thymosin beta 10)
- TXNRD1 (thioredoxin reductase 1)
- PTPRJ (protein tyrosine phosphatase receptor type J)
- CREB5 (cAMP responsive element binding protein 5)
- ATXN10 (ataxin 10)
- TBL1XR1 (TBL1X/Y related 1)
- RERE (arginine-glutamic acid dipeptide repeats)
- HIBADH (3-hydroxyisobutyrate dehydrogenase)
- IMMP2L (inner mitochondrial membrane peptidase subunit 2)
- RPL23 (ribosomal protein L23)
- TAOK1 (TAO kinase 1)
- MAP4 (microtubule associated protein 4)
- FBXL17 (F-box and leucine rich repeat protein 17)
- ALCAM (activated leukocyte cell adhesion molecule)
- MAST4 (microtubule associated serine/threonine kinase family member 4)
- PCNX1 (pecanex 1)
- BRWD1 (bromodomain and WD repeat domain containing 1)
- SQSTM1 (sequestosome 1)
- PDIA3 (protein disulfide isomerase family A member 3)
- FAF1 (Fas associated factor 1)
- PHF14 (PHD finger protein 14)
- HNRNPDL (heterogeneous nuclear ribonucleoprotein D like)
- IL6ST (interleukin 6 cytokine family signal transducer)
- ZSWIM6 (zinc finger SWIM-type containing 6)
- WSB1 (WD repeat and SOCS box containing 1)
- RPS17 (ribosomal protein S17)
- NIBAN2 (niban apoptosis regulator 2)
- ZFAND3 (zinc finger AN1-type containing 3)
- ZNF207 (zinc finger protein 207)
- SMYD3 (SET and MYND domain containing 3)
- SRPK2 (SRSF protein kinase 2)
- CUX1 (cut like homeobox 1)
- APBB2 (amyloid beta precursor protein binding family B member 2)
- HIF1A (hypoxia inducible factor 1 subunit alpha)
- LNPEP (leucyl and cystinyl aminopeptidase)
- UBA2 (ubiquitin like modifier activating enzyme 2)
- DCBLD2 (discoidin, CUB and LCCL domain containing 2)
- HLA-B (major histocompatibility complex, class I, B)
- ZNF609 (zinc finger protein 609)
- PSMD11 (proteasome 26S subunit, non-ATPase 11)
- XPO1 (exportin 1)
- FLNA (filamin A)
- BICD1 (BICD cargo adaptor 1)
- OR51B5 (olfactory receptor family 51 subfamily B member 5)
- XKR6 (XK related 6)
- HOOK2 (hook microtubule tethering protein 2)
- MCL1 (MCL1 apoptosis regulator, BCL2 family member)
- CHRM3 (cholinergic receptor muscarinic 3)
- NUMB (NUMB endocytic adaptor protein)
- USP34 (ubiquitin specific peptidase 34)
- MTPN (myotrophin)
- ASAP1 (ArfGAP with SH3 domain, ankyrin repeat and PH domain 1)
- HLCS (holocarboxylase synthetase)
- LUC7L3 (LUC7 like 3 pre-mRNA splicing factor)
- APP (amyloid beta precursor protein)
- GLS2 (glutaminase 2)
- DYRK1A (dual specificity tyrosine phosphorylation regulated kinase 1A)
- FBXL7 (F-box and leucine rich repeat protein 7)
- EHBP1L1 (EH domain binding protein 1 like 1)
- ANTXR2 (ANTXR cell adhesion molecule 2)
- WWOX (WW domain containing oxidoreductase)
- WLS (Wnt ligand secretion mediator)
- TUSC3 (tumor suppressor candidate 3)
- FMNL2 (formin like 2)
- AGAP1 (ArfGAP with GTPase domain, ankyrin repeat and PH domain 1)
- ZMYM2 (zinc finger MYM-type containing 2)
- COMMD10 (COMM domain containing 10)
